Dapagliflozin ((2S)-1,2-propanediol, hydrate)_LoVo
Homo sapiens, Harmonizome dataset Tahoe Therapeutics Tahoe 100M Perturbation Atlas

Dapagliflozin ((2S)-1,2-propanediol, hydrate) perturbation in LoVo cell line (Tahoe Therapeutics)

Set type: drug perturbation
Association: gene-drug perturbation associations by differential expression of gene following drug perturbation
Measurement: gene expression by RNA-seq

Increased expression (100):
PCBP2, FAT1, RPL3, GOLGA4, EEF2, RPS18, HSP90B1, MDM2, KMT2C, POTEF, ARIH1, LMO7, NPM1, PTBP3, SETD5, PPFIBP1, AKAP13, MED13L, UBA6, TIPARP, ANKRD11, CTNNA1, PSME4, PDIA6, WAC,
TJP1, EREG, COG5, NKTR, CCNL1, LRP6, SREBF2, COPA, HYOU1, CD46, TFG, PSAT1, HSPA9, ANXA11, UBR2, RAB6A, PTEN, HNRNPDL, HSP90AB1, RNF145, SND1, PHLDA1, SNX9, EXT1, CTBP2,
SRP54, RBM33, SFPQ, RPL21, MYH9, GCNT3, KIF16B, GFPT1, TMF1, LHFPL2, BIRC6, UBE2H, SRRM2, DSCAM, ELP2, KDM6A, AKAP9, SLC7A11, MB21D2, KMT2E, NCOR2, NCKAP1, FNDC3B, ATP2A2, TSC22D2,
MKRN1, VEGFA, CNOT1, PICALM, SCFD1, SMG1, UBE3A, RCOR1, ZFC3H1, RANBP9, XPO1, MCL1, PPP1R15A, ZCCHC7, CDC42BPA, HNRNPA1, NRDC, ETNK1, NFAT5, MTHFD2, BRD2, SEC31A, ADAM17, PIK3C2A, ARHGEF12

Decreased expression (100):
TPT1, RPLP1, GAPDH, CD55, PTPRR, RPS6, RPS8, RPLP0, TMSB10, ITGA2, ANXA2, RPL35A, PDE4D, ACTG1, RPS19, BACE2, RPL34, PTMA, KLF5, RPS24, GPRC5A, THSD4, RPS21, RPL26, RPLP2,
RPS27A, MUC13, IMMP2L, RPL13A, RNF213, RPL11, RRBP1, RPL12, RPL4, PRSS3, RPL37A, PARP14, ERO1A, STAT1, NDRG1, RPL23, NAP1L1, RIGI, RPL27A, PRELID2, PTPRK, RPS16, RPL9, ASPH, FOXP1,
RPS29, SEMA4B, RPL30, IER3, ZC3HAV1, RPS3, TSPAN8, PATJ, TBCA, SERPINB1, RPL28, TC2N, RPL37, LOC112694756, SERINC5, RPL36, RPL32, MX1, LAMB3, VDAC1, SMYD3, LGR5, FERMT1, RPL8, HLA-B,
RPS25, RHPN2, RAD51B, RPS6KA5, RPS5, RPL38, FUS, S100A10, RPS23, RPL7A, IRF1, RPS17, XAF1, HSP90AA1, MSI2, HSPD1, RPL17-C18orf32, TMTC2, AGR2, RPL36A, RPS20, MAML2, RPS14, RPS15, SERPINB5
